Gene list: BRD-K11072542_-666_MCF7_24.0_h_10.0_um
Species: Homo sapiens
Database: Harmonizome dataset LINCS L1000 CMAP Signatures of Differentially Expressed Genes for Small Molecules
Set type: small molecule perturbation
Association: gene-small molecule associations by differential expression of gene following small molecule perturbation
Measurement: gene expression by L1000 assay

Increased expression (43):
CFD, CAV1, H2BC8, CLC, MT1F, CYP3A5, VEGFA, CCN1, MT1HL1, CRIM1, SPARC, TCL1A, CPA3, H2BC21, MT1E, MT1H, MT1X, CD44, LEF1, DMXL2, PRKAR2B, TPM1, 1060P11.3, LGALS4, JAG1,
PIK3CA, MT1G, HIC2, FOSL1, APOLD1, ALB, TMEM158, TRIB2, ABCA1, OLFM4, CAV2, NELL2, GLIPR1, FST, GADD45A, H1-2, IGHM, CD9

Decreased expression (37):
TOP2A, XBP1, UBE2C, TCIM, CYB5A, CDKN2C, HILPDA, GATA3, TLCD3A, AKR7A2, TRAM1, TMED10, PTGES, IGFBP4, UGCG, TMEM97, UCP2, RFC2, CD47, UBE2A, RAB11FIP1, MTHFD2, OXA1L, NET1, CYP1B1,
OLFML3, IFITM1, NOTCH2, DCN, STAT1, BNIP3, NOLC1, WFDC2, CYP4B1, TACSTD2, ATP9A, MELK
